Gene set: ML-89-9
Species: Homo sapiens
Database: Harmonizome dataset LINCS L1000 CMAP Chemical Perturbation Consensus Signatures
Set type: small molecule perturbation
Association: gene-small molecule associations by differential expression of gene following small molecule perturbation
Measurement: gene expression by L1000 assay

Increased expression (1):
- BTK (Bruton tyrosine kinase)

Decreased expression (1):
ADARB2
